Screen: Cell-essential genes in HUES 62
Species: Homo sapiens
Database: BioGRID ORCS
Cells: HUES 62 (Embryonic Cell Line)
Setup: Timecourse, 14 Days
Phenotype: cell proliferation
Library: GECKO (CRISPRn, knockout, Cas9)
Format: Pool, negative selection
Genes scored: 1000
Analysis: Log2 Fold Change (L2FC)
Study: Shalem O (2014), PMID 24336571

Hits (1000):
RPS19, SUMO1, IGFN1, AGAP5, VOPP1, JAKMIP1, H2AC20, 10638, LCE3E, PDRG1, RRP1B, PFDN4, OVGP1, MIX23, H2BC11, CCDC73, ZSCAN18, DENR, CHKA, FAM185A, OCM, KBTBD11, RPL32, RBMXL2, LRRC37A3,
SNRPG, POLR2J, EID1, HMGN4, FJX1, MRPS18C, UTP18, GCSH, H2AC11, MT1E, RPL30, TMEM52, XPA, ARHGEF19, RAMP2, MTA3, POLRMT, ZNF524, RSL24D1, EXOSC1, BATF, KRTAP1131, FCF1, NEUROG1, NSRP1,
XYLT1, CNIH4, RPS7, PLAC9, DCPS, HMGN1, H2BC14, RPS11, TP53TG5, KRT82, MRPL57, OR51V1, RPL7A, MTMR1, TMEM144, ACSM1, RRN3, IPO4, HNRNPU, GTF3C1, RPL6, CCDC90B, TICRR, CITED4, CXCR3,
ICOS, AKR1A1, WDR83OS, RMI1, RFC5, OR5AR1, CIAO2B, PCDHB1, RPL8, TTLL4, ELOVL2, JAG2, RBMX2, POLR3K, ZBTB39, PKD1, MFSD2A, RAE1, RIMBP3B, PKN3, YY1, CWC25, ARSL, NBR1, PRNP,
NUDC, KDM4E, RBX1, TSPYL2, RALGDS, TEDC1, APBA3, ENO1, SMG1, CYSRT1, POLR1H, KCNJ16, POLR2I, UBA52, NOC4L, HORMAD2, OR9Q2, HPN, KRT24, FOXH1, GDF9, CEP290, ADRA2C, TULP1, LTBR,
ZCCHC12, RPAIN, B3GALT4, ATP1A2, PCDHB16, CDAN1, PIP5K1C, MPP4, SPOCD1, H3-3B, RPS21, BEX1, DDX41, ATP12A, PLEKHA6, SIGLEC5, ADGRF4, PGBD4, ABCC3, C1QTNF4, SUZ12, IRS1, POLR1A, TMEM183A, OR52B4,
SLC13A2, TUBGCP3, GGT7, OR1D2, TUBG2, FOXB1, COX4I2, CFHR5, COX7B2, ZMYND8, ANKLE2, ZBTB32, MEX3A, IRF2BPL, XPO1, SERPINB3, SPC24, ZNF835, HSP90AB1, C1orf52, EXOSC8, PPP1R7, ANAPC7, PDP2, DNAAF11,
PCDHGC5, ECH1, BIRC6, CHMP4C, URB1, PPP4C, LRRC3, SLX9, TSSK1B, SNRNP35, ENTPD7, ZNF559, PLEKHA3, PSMB11, C12orf57, BCL9L, COL6A2, PHLDA2, ERAS, DRC4, ANAPC1, PHIP, TMEM234, RPL13A, USP44,
HNRNPA0, COX6B1, KRTCAP2, CASKIN1, IFNB1, MED21, SDSL, RPS6, DDX42, LIN7C, UBXN4, DSN1, NTAN1, CDC26, PIGM, CHD6, CHORDC1, UVRAG, ZNF580, OR4D10, COG6, FBXO41, GCSAML, MMP23B, FFAR3,
PIGW, ZRSR2, ARMC7, EIF6, ANKRD49, PIK3CA, DEFB131A, CLDN4, SMIM3, C7, COPB1, STX18, MASP2, RP113528L24.3, PEX16, TMCC3, CMTR2, PDF, TSR1, WWC2, EIF4E1B, PCDHB7, ASNS, GNG7, RBM48,
H2BC21, CGB1, S100A11, EIF5, DGCR8, ZNF226, PI4K2A, LRRK1, SGTA, TOMM22, POTED, PSME3, TSLIG1, LCN8, CDC42BPB, PA2G4, PLEKHH1, POP7, TFAM, ATP6V0C, PEX39, MEIS1, PRDM14, QRFP, BRAT1,
WDR76, VWDE, KLHL34, ALLC, CAPZA1, CTU1, INAVA, LINC02906, KRT13, CLUL1, PSMB3, OR4D9, ZNF286B, KIF7, LIPA, DDN, RSL1D1, SNAPC4, TWF1, SKIDA1, DSCAM, CEND1, USP43, PHPT1, IGSF23,
CTSZ, HYI, UCN, JUNB, GRB2, TAF1C, PFDN6, EID2B, GSTZ1, NPY4R, WBP1L, ATR, CAPZB, EBF2, RFC4, SBDS, GCNT4, USF2, ANKRD39, ZNF207, SLC43A1, NOL3, MARCHF11, SMPD2, C11orf86,
MTRNR2L5, ZRANB2, OR5K3, HOXA5, ARL17A, PPP2CA, TBL3, RNF20, TBCA, RP113865B13.1, PCBP1, KDSR, BCAS2, XIAP, TPM1, GPAM, GARS1, ALPK3, TFPT, RNF112, DYNLT2B, SLC27A5, VPS13C, IBSP, NBPF3,
KRTAP436, OR9I1, CMTM3, AGR2, HSD17B10, MSI2, DCAF12, DNAJC11, NIP7, MRTFA, PATE2, RTEL1, F10, KCND2, PRR23C, EXOSC7, RIF1, KRT28, ADGRA2, DLL3, CC2D2B, ATF5, KRTAP1934, PRODH, CFAP298,
LCE3D, CRH, BCL2L1, TOX4, TSLIG3B, MYC, PSIP1, NRF1, EEF1A1, OR4F5, MPLKIP, LRRN1, GOLM2, NUTF2, TC2N, REX1BD, DESI1, AHSA2P, BCHE, CHIC1, CUBN, C1orf159, OSBPL7, FGF11, TMEM255B,
AGO2, C9orf152, KRTAP432, NT5DC1, RPS27A, TIMM29, NAA30, SLN, CEACAM19, ZDHHC22, CDCA5, KIF5A, USP12, NCBP3, RNF186, GLS2, ADM2, GLRA1, RFC3, H1-5, EIF2S2, LSM2, UBASH3A, GINS1, PCDH18,
CLN6, NSUN5, EXOC3-AS1, MYL11, SGCA, UTP4, ACTR6, FNBP4, SAFB, ZXDC, HAUS1, POM121, ARIH2OS, NAALAD2, LGALS3BP, SMURF2, FGF17, DLG5, SAE1, EVX1, VPS13D, CST5, UTP14A, DUOX1, MOCS3,
CRYGC, MED1, HIGD2A, C1D, OR51F1, WDR38, VTN, MRPL24, KDELR2, COX6B2, CFAP161, CCDC74A, CALML6, TXLNG, PRPF38B, FAM171B, OR2V1, KIAA0586, CCNA2, GPR158, SLCO1B7, RANBP1, PIGS, ARL4D, TSSK6,
PARM1, COMMD3, TMEM97, CTU2, SPAG17, RRH, STYXL2, CDC45, GLIPR2, PPP1R36, PCDHB3, DVL2, PPP4R3B, CATSPERB, YME1L1, BSX, OR7C1, CTTNBP2NL, PSMC2, CEP250, CD70, NKAIN1, TRIM61, BRI3, BTF3L4,
SART3, LSS, NDUFA7, FOXC2, PPP2R3C, EIF3H, GRPEL1, IFT70A, RBSN, TRIAP1, CFHR4, RILPL1, NEK7, YIPF3, H1-7, RPL37A, ADGRA3, CYP39A1, H2AC4, CCDC28B, H2AC1, CEACAM5, TCHHL1, DOK1, RPL10,
DUSP12, PSMA6, FOXF2, TPT1, SPATA31A1, MYPN, C12orf76, DHH, ACTL6A, PITPNA, SNRPF, CCR7, PADI4, RBPMS, SLC38A5, ASH2L, C11orf87, USP3, ZPR1, ZBTB34, PDE6C, HYPK, SUSD3, TUBG1, CPSF4L,
RBM28, EEF2, OR7D4, SRCAP, RPL36, OR6B1, UBQLN4, 39880, SH3TC1, TTC36, LMNTD2, DNAJC17, WDR91, RGS9, C12orf75, C6orf89, AGTR2, ATP2B3, SNRNP200, FKBPL, KCNJ15, PRKCH, EID2, UBL4B, KDM1A,
BHLHA9, BORCS8, PPFIA4, SLC4A1, CNPY2, GPR85, ELP5, TIMM22, LMOD3, TDO2, SRSF7, H2BW2, PPP2R5D, RNF168, WDR88, DSC3, GJA9, TCFL5, EFCAB12, CCL13, BEGAIN, DUSP21, TBX5, GTPBP4, FBXW4,
TRAF3IP3, LAIR2, CCDC17, NSUN6, HSD17B7, SIGLEC15, YPEL1, C12orf71, RPS18, PAQR3, PRPF6, HSPA8, PLS1, FXYD7, OR10A7, IDI1, PRRC2A, NSMCE3, SYNGR2, ADO, CHLSN, NKD2, RBFOX3, AIDA, RPS5,
MMS22L, THUMPD2, RBM39, CLCF1, BLOC1S3, NRDE2, SHC2, PIEZO1, FBXO22, SCTR, POLR1B, IMPDH1, IFT54, RBM12B, BUD31, FANCM, TGFBI, FAHD2B, DNAJC4, EIF1, SLC11A1, CHD4, RPS9, SPATA6, PI4K2B,
TCF3, MMGT1, LILRA3, OR5C1, RBBP4, ISM1, KPNB1, SSTR1, TGM7, BBLN, PAPPA, PNPLA6, CLDN25, DRC7, ELAC2, RPL37, MUSK, NANOGNB, SLC6A12, ATP5ME, OR5I1, TMEM108, GUSB, KHDC4, CALML3,
SMIM10, SLC6A7, RSPH6A, UBR5, FLT3LG, TOR1B, PCF11, TAFAZZIN, GPR6, METTL24, IRF2BP1, PTPRCAP, HOXC12, NUCLEOLIN, HS3ST4, PPAN, PAF1, IL17F, RAB1B, LINC01588, ABCA2, SGSH, ARID5B, GABPA, FAM110C,
HDAC3, SLFNL1, NUF2, MCM10, SKP1, OR11G2, FCGR1A, SLC52A3, ARL11, ENDOG, ZMIZ1, BICDL2, CXCR6, PKD2L1, ADAM23, LCA5L, POLR3H, RPIA, EGR1, UBA3, CHERP, RNF24, PDCL3, UFD1, RAN,
ADORA1, CELA1, TMEM243, RBBP5, HOXD9, NPFF, CUL1, FAM228A, TRIM4, ZKSCAN2, CEBPZ, TRAF4, PRPF38A, RP43725G10.1, MCL1, C11orf52, SHROOM1, KDM5A, AKR1C2, PLEKHG4, POLR3B, PIGY, PYGO2, TWSG1, CFAP107,
ABHD15, PLLP, PDCD7, HIGD1A, VN1R2, OR1L3, MISO1, ANO1, RBMX, DZIP1, DOCK5, KCTD10, UBL7, KCTD3, PMF1, PYGL, TRIP13, ALKBH3, GSTA1, JMJD8, PNMA1, PAX4, PTAR1, PMM1, GINS2,
ALDH3B2, TULP3, ARL3, GCGR, HAUS5, RPS15A, PDAP1, ATP5F1B, RABEP2, P2RX1, NELFE, FKBP1A, H2AC7, RAD18, GTF3C2, SLC43A3, NAA40, SNRNP70, DEFB1, AP3M1, ACAN, C2orf66, GRPR, AURKA, KTI12,
MAPK1, OR2V2, ENKD1, ARL2, PRR14, ZC3H15, RBBP9, JRKL, TLE4, DUS3L, ZBTB5, MRPS17, MYPOP, ADRB3, POU6F1, ASPDH, U2AF1, GMEB2, MGST1, ALG2, SMURF1, TTC16, RHOD, MFAP1, SFSWAP,
MAX, SNU13, PRDX1, SAYSD1, OGA, OR8H1, ABR, MCM3AP, FBXL17, RPS2, RP43811H24.6, RPL27A, ZBTB17, HELZ, IL10RA, SRRM2, RPP21, ARID5A, TRMT6, GLYR1, TSR2, RELL1, ISG20, BRWD3, HSPD1,
WDR55, CGNL1, KRT10-AS1, LSM11, GATA2, KRT34, RGS9BP, KCTD11, FARSA, PES1, KRTAP1938, PGP, SSH1, KRT75, H2AC25, PPM1D, COX7A2, RADIL, ABHD12B, SLC7A6, ZFHX3, ELP3, KIF20A, C16orf54, PACSIN3,
DYNLL1, USP40, SORCS2, KRT6B, ACTA2, GNMT, SCUBE1, DPM2, ASB14, HID1, ERICH4, ADIPOR1, DEFB4A, RPA3, C22orf15, SALL4, USP1, TRIM68, RFXAP, ZNF513, SPX, DDX23, COQ3, SUPT6H, CHCHD6,
CTNNBL1, TMEM14C, DIABLO, SLC2A12, ACTL6B, SHD, VPS26B, GGTLC1, EVL, RNF133, MINDY2, ATAD3B, SLC61A1, FAM209B, SOX3, CFAP144, RGS10, CCDC125, TMEM230, TM6SF2, PHC3, ALG8, RPL38, SMC5, TECRL,
INSM2, ANKFN1, H3-4, MEGF10, ALG10, DKKL1, MPV17L, SS18L2, TMEM120B, TMEM109, OR52H1, PLA2G2E, ANKMY2, FOXD4L1, SH2D3A, CRTAP, MARCKS, DDX46, RPL13, FAM216B, PPP4R2, TSPAN16, UTP6, PI3, BRSK1,
TNNC2, CFAP45, FLYWCH2, PTCH1, SHISA7, KDM4C, ARHGAP36, YDJC, SPTLC1, HMHB1, TNNT3, TTC27, IL6R, SYVN1, CTNNBIP1, CRLF3, SYCE2, KIF12, GEMIN4, USP54, RNPEP, CATSPER1, LYSMD4, PLOD1, SHROOM2,
C2orf69, SYCN, PABPN1, TARS1, NUP58, MAN2B2, CRYAA, NDST2, MRPL36, OAS2, KRT20, RAX, MED22, PCDHB8, EXOSC5, MTHFD2, TMPRSS11BNL, THBD, TCOF1, LCP2, DDX5, CFI, SERAC1, KCTD8, HCFC1
